Organism: Homo sapiens
Source: Enrichr library LINCS L1000 Chem Pert
Set type: genes differentially expressed after treatment with a drug or compound
Resource: https://clue.io/

Up-regulated or higher (99):
ABCA5 ABCA6 ADM AGAP2 AIPL1 AKR1B1 ALDH18A1 ALDH3A1 ALDH7A1 AMDHD2 ANKRD10 ANP32A AP2S1 APEH AQP1 ARHGAP28 ARHGAP33 ARHGAP35 ARIH1 ASIC2 ATG12 ATPAF2 AURKA B4GALNT1 BAG4
BAP1 BRCA2 BUB1 C11orf71 C6orf62 CACNG4 CACNG5 CAPN10 CARMIL1 CCDC59 CCKBR CERS4 CHD8 CHI3L1 CISD1 CKB CLDN7 COPZ2 CRHR1 CTDP1 CXCR5 DDX28 DLEC1 ECH1 EDEM3
EI24 EN1 FAM149B1 FAM234B FBXO9 FGF5 G3BP1 GABRB3 GALNS H2AC11 HAX1 HDAC6 HEMK1 HNRNPA3 HNRNPAB IFNA2 IVNS1ABP JPT2 JUN KIF2C KIR3DL1 KLHDC8A LOX NABP1 NFIB
NOS3 NPHS1 NPR2 NPRL3 OGFOD3 PAGR1 PHKB PKP3 PLEKHH3 PMS2P5 PPFIBP2 PPIA PRCP RAB3GAP2 RAD50 RASA1 SPACA9 SYK TAF1A TARBP1 TRIM13 UBQLN2 XBP1 ZNF862

Down-regulated or lower (69):
ADCK2, ADO, AHNAK, ANGPT2, ANKRD2, AP3S2, ARAP2, ASPN, ATF7IP, B3GALT1, B4GALT7, BBIP1, BBX, BNC2, BRD3OS, BZW1, CCDC85B, CD74, CD86, CD8A, CENPC, CHD3, CNPPD1, COX5A, CRISP3,
CRK, CRTC3, CRY2, CTNNA1, CUL3, CYLD, DENND3, DHRS2, DOCK6, DSP, ELK4, EML3, FCER1G, FOXO4, FRMPD4, GABBR1, GABRP, GAS2, GINS3, GNPAT, H2BC8, HEG1, HFE, HLA-DRA, HSPH1,
ICAM3, IFT122, IGHM, ITGB4, MELK, NEUROG3, PAK6, PAPPA2, PDGFRA, PLPP1, PLSCR1, PTK2B, RFX5, SBSPON, SESN1, TACC2, TMEM132A, USP14, ZNF586

Gene list: CPC018 A549 6H-cycloheximide-10.0
